Organism: Homo sapiens
Source: Enrichr library Diabetes Perturbations GEO 2022
Set type: genes differentially expressed in disease samples or models against controls
Resource: https://appyters.maayanlab.cloud/#/Gene_Expression_T2D_Signatures

Up-regulated or higher (156):
ADAMTS16, ADTRP, AJAP1, ANKRD30A, ARHGEF25, ATP4B, BARX2, BEST3, CA7, CALCB, CAPN8, CBLN2, CCL17, CD209, CD300LB, CD33, CDHR1, CDRT15, CEACAM6, CHRDL2, CLCNKB, CLEC18B, CLEC5A, CMKLR1, COL25A1,
CORO7-PAM16, CRIPTO3, CTRC, CTRL, CYP2B6, DNASE1L3, DND1, DRC5, DRGX, ECSCR, ELF5, ERICH6B, FAM110D, FAM131C, FAM78B, FCRL3, FGF12, FLG2, FNDC8, FOXA3, FOXB1, FOXS1, GABRA2, GAL3ST1, GAS2,
GNG13, GPR75-ASB3, GPR87, GPRC5D, GSTM1, GUCA1A, HCN1, HCN4, HLA-DOA, HMX3, HOXD11, HPCA, IGSF1, IL25, IQUB, ITGB1BP2, KCNJ11, KCNK4, KRT19, KRT9, LCP1, LONRF2, LRCOL1, LRRC10B, LRRC36,
LRRN4, LRRTM4, LRTM2, MC2R, MEGF10, MGAM, MPL, MPZL2, MRGPRE, MSH4, MT1G, MYOCD, MYOM2, NCKAP5, NEUROG3, NFATC2, NPIPA5, NRG3, P2RX3, P2RY14, PACRG, PACSIN1, PDC, PDIA2, PDPN,
PGLYRP2, PKD2L2, PLEKHG1, PPP1R27, PPP1R42, PRMT8, PROM1, PRSS3, PTGES3L-AARSD1, PTPN20, RAC2, RASAL1, RGS9BP, RIPPLY2, RNF222, ROBO4, ROPN1L, RORB, RSAD2, S100B, SAMSN1, SEMA6A, SERPINF2, SFMBT2, SH2D2A,
SH2D4B, SIRPB2, SLC12A1, SLC22A9, SLC38A11, SLC44A4, SLC6A13, SLITRK2, SPINK5, SUSD3, TAC3, TARM1, TBR1, TCF23, TLR8, TM4SF19, TMEFF1, TNFRSF6B, TNNI3K, TPD52, UGT1A7, UNC5C, URGCP-MRPS24, VAV1, VMO1,
WFDC2, WIPF3, XDH, ZACN, ZC2HC1B, ZNF541

Gene list: GSE149294 DOXY tet-shCON Hs AbdomAdipocytes
Study: GSE149294
